Balsalazide (sodium hydrate)_NCI-H1573
Homo sapiens, Harmonizome dataset Tahoe Therapeutics Tahoe 100M Perturbation Atlas

Balsalazide (sodium hydrate) perturbation in NCI-H1573 cell line (Tahoe Therapeutics)

Set type: drug perturbation
Association: gene-drug perturbation associations by differential expression of gene following drug perturbation
Measurement: gene expression by RNA-seq

Increased expression (100):
- GRAMD1B (GRAM domain containing 1B)
- CEMIP (cell migration inducing hyaluronidase 1)
- CYP24A1 (cytochrome P450 family 24 subfamily A member 1)
- FAM13A (family with sequence similarity 13 member A)
- ELL2 (elongation factor for RNA polymerase II 2)
- LAMA4 (laminin subunit alpha 4)
- MCL1 (MCL1 apoptosis regulator, BCL2 family member)
- SLTM (SAFB like transcription modulator)
- SMAD3 (SMAD family member 3)
- ITGB1 (integrin subunit beta 1)
- NAMPT (nicotinamide phosphoribosyltransferase)
- SAMD4A (sterile alpha motif domain containing 4A)
- SEMA3C (semaphorin 3C)
- MYH9 (myosin heavy chain 9)
- THSD4 (thrombospondin type 1 domain containing 4)
- CES1 (carboxylesterase 1)
- BCAR3 (BCAR3 adaptor protein, NSP family member)
- GSK3B (glycogen synthase kinase 3 beta)
- MACF1 (microtubule actin crosslinking factor 1)
- FTH1 (ferritin heavy chain 1)
- TBC1D22A (TBC1 domain family member 22A)
- ATP2B1 (ATPase plasma membrane Ca2+ transporting 1)
- MSN (moesin)
- PITPNC1 (phosphatidylinositol transfer protein cytoplasmic 1)
- PHLDA1 (pleckstrin homology like domain family A member 1)
- KCNMA1 (potassium calcium-activated channel subfamily M alpha 1)
- LANCL2 (LanC like glutathione S-transferase 2)
- NR3C1 (nuclear receptor subfamily 3 group C member 1)
- BHLHE40 (basic helix-loop-helix family member e40)
- MAP3K20 (mitogen-activated protein kinase kinase kinase 20)
- OSMR (oncostatin M receptor)
- DDX17 (DEAD-box helicase 17)
- TSC22D2 (TSC22 domain family member 2)
- ITGA2 (integrin subunit alpha 2)
- RUNX1 (RUNX family transcription factor 1)
- DYNC1H1 (dynein cytoplasmic 1 heavy chain 1)
- JMJD1C (jumonji domain containing 1C)
- PTPN12 (protein tyrosine phosphatase non-receptor type 12)
- FHIP1A (FHF complex subunit HOOK interacting protein 1A)
- GRB10 (growth factor receptor bound protein 10)
- PLEC (plectin)
- LRBA (LPS responsive beige-like anchor protein)
- OGA (O-GlcNAcase)
- OGT (O-linked N-acetylglucosamine (GlcNAc) transferase)
- NGLY1 (N-glycanase 1)
- TNFAIP8 (TNF alpha induced protein 8)
- RNF149 (ring finger protein 149)
- ZNF638 (zinc finger protein 638)
- PM20D1 (peptidase M20 domain containing 1)
- ERRFI1 (ERBB receptor feedback inhibitor 1)
- DTNA (dystrobrevin alpha)
- ANKRD11 (ankyrin repeat domain 11)
- SRRM2 (serine/arginine repetitive matrix 2)
- ATP13A3 (ATPase 13A3)
- RAPGEF2 (Rap guanine nucleotide exchange factor 2)
- HIVEP2 (HIVEP zinc finger 2)
- TMEM165 (transmembrane protein 165)
- UBA6 (ubiquitin like modifier activating enzyme 6)
- RASA2 (RAS p21 protein activator 2)
- YEATS2 (YEATS domain containing 2)
- ANO6 (anoctamin 6)
- PUM2 (pumilio RNA binding family member 2)
- STRN3 (striatin 3)
- CUL4A (cullin 4A)
- FNDC3B (fibronectin type III domain containing 3B)
- IMMP2L (inner mitochondrial membrane peptidase subunit 2)
- TOP1 (DNA topoisomerase I)
- FBXL5 (F-box and leucine rich repeat protein 5)
- KDM2A (lysine demethylase 2A)
- USP34 (ubiquitin specific peptidase 34)
- MREG (melanoregulin)
- ATP11A (ATPase phospholipid transporting 11A)
- EP300 (EP300 lysine acetyltransferase)
- DOCK5 (dedicator of cytokinesis 5)
- SPRED1 (sprouty related EVH1 domain containing 1)
- RNF145 (ring finger protein 145)
- CAMTA1 (calmodulin binding transcription activator 1)
- NCKAP1 (NCK associated protein 1)
- HELZ (helicase with zinc finger)
- AGO2 (argonaute RISC catalytic component 2)
- CDCP1 (CUB domain containing protein 1)
- KMT2D (lysine methyltransferase 2D)
- YWHAZ (tyrosine 3-monooxygenase/tryptophan 5-monooxygenase activation protein zeta)
- KMT2E (lysine methyltransferase 2E (inactive))
- ZNF292 (zinc finger protein 292)
- NBAS (NBAS subunit of NRZ tethering complex)
- ITPR2 (inositol 1,4,5-trisphosphate receptor type 2)
- DIAPH1 (diaphanous related formin 1)
- MAP4K4 (mitogen-activated protein kinase kinase kinase kinase 4)
- EPAS1 (endothelial PAS domain protein 1)
- PPFIBP1 (PPFIB scaffold protein 1)
- MARK3 (microtubule affinity regulating kinase 3)
- MED13L (mediator complex subunit 13L)
- UBE2D3 (ubiquitin conjugating enzyme E2 D3)
- KLC1 (kinesin light chain 1)
- KANSL1 (KAT8 regulatory NSL complex subunit 1)
- HUWE1 (HECT, UBA and WWE domain containing E3 ubiquitin protein ligase 1)
- TANC2 (tetratricopeptide repeat, ankyrin repeat and coiled-coil containing 2)
- POTEF (POTE ankyrin domain family member F)
- BMP6 (bone morphogenetic protein 6)

Decreased expression (100):
GAPDH, TMSB10, TPT1, CAV1, ERO1A, S100A10, INTS6, ACTG1, ASPH, PTMA, ARIH1, ATP1B1, RPS24, CEACAM5, IFI6, LDHA, CST3, BIRC3, FTL, PTPRM, RPL35A, SEC61G, KRT7, HLA-B, MYL12A,
EGR1, B2M, SP100, CEACAM6, RPS25, LRP1B, RPL34, CCND1, RPLP1, PTGS2, HOMER1, HSP90AA1, PARP14, AKR1C1, CXCL8, GM2A, RPS3, PATJ, TMTC2, NABP1, RPS8, RPL37A, HSPA5, RPL31, S100A6,
SLC38A2, KRT18, ZSWIM6, TRIM56, RPS27A, BZW1, CD55, SLC38A1, MT2A, CALM1, NSUN6, IER3, CAPZA2, HSP90B1, EFNA5, S100P, CATSPERB, EIF1, ATP1B3, GNAS, EGFR, CUX1, RPL11, AHNAK, RPL37,
RPL12, ANXA2, YWHAB, RPS12, SCD, FBXO11, TNS3, RPL19, KRT19, SQSTM1, RPL30, RPS23, ANKRD10, NCOA7, BTG1, RPLP0, EIF2AK2, AGR2, SPTSSA, IRF1, ANKRD12, SLC9A1, UGDH, MORF4L2, FUS
